# LJP007 HA1E 24H-tivantinib-10

Organism: Homo sapiens
Source: Enrichr library LINCS L1000 Chem Pert
Set type: genes differentially expressed after treatment with a drug or compound
Resource: https://clue.io/

Up-regulated or higher (35):
STAR, DUSP1, HES1, PTGS1, HOXB6, YME1L1, RBKS, MALT1, SPRY4, PHLDA1, H2BC12L, STK17A, CD55, XIST, CHAC1, MGLL, F2RL1, PROM1, TCL1A, POSTN, ABCG1, NR4A2, ZMYM2, RGCC, PODXL,
FASTKD5, CXCR4, FOLR1, TIPARP, FGFR1, CYP4B1, POLR1D, H2BC12, TGFBR2, MICALL1

Down-regulated or lower (93):
- CCDC92 (coiled-coil domain containing 92)
- PEBP1 (phosphatidylethanolamine binding protein 1)
- TMEM45A (transmembrane protein 45A)
- SFRP4 (secreted frizzled related protein 4)
- CDK1 (cyclin dependent kinase 1)
- ENO2 (enolase 2)
- TRD (T cell receptor delta locus)
- ASCL1 (achaete-scute family bHLH transcription factor 1)
- PLTP (phospholipid transfer protein)
- CAPN3 (calpain 3)
- SLC16A3 (solute carrier family 16 member 3)
- HOXC10 (homeobox C10)
- GOLGA8B (golgin A8 family member B)
- THBS2 (thrombospondin 2)
- CAMK2N1 (calcium/calmodulin dependent protein kinase II inhibitor 1)
- TRDV3 (T cell receptor delta variable 3)
- IGFBP3 (insulin like growth factor binding protein 3)
- AGA (aspartylglucosaminidase)
- GLUL (glutamate-ammonia ligase)
- HLA-B (major histocompatibility complex, class I, B)
- KCNMA1 (potassium calcium-activated channel subfamily M alpha 1)
- NFKBIA (NFKB inhibitor alpha)
- WEE1 (WEE1 G2 checkpoint kinase)
- SLC16A1 (solute carrier family 16 member 1)
- CALD1 (caldesmon 1)
- GADD45B (growth arrest and DNA damage inducible beta)
- PI3 (peptidase inhibitor 3)
- IFIT1 (interferon induced protein with tetratricopeptide repeats 1)
- NREP (neuronal regeneration related protein)
- S100A8 (S100 calcium binding protein A8)
- SHOX2 (SHOX homeobox 2)
- VCAM1 (vascular cell adhesion molecule 1)
- RHOB (ras homolog family member B)
- ICAM1 (intercellular adhesion molecule 1)
- PPIC (peptidylprolyl isomerase C)
- PTGES (prostaglandin E synthase)
- PACSIN3 (protein kinase C and casein kinase substrate in neurons 3)
- SFRP1 (secreted frizzled related protein 1)
- SYT1 (synaptotagmin 1)
- SPINK1 (serine peptidase inhibitor Kazal type 1)
- IGFBP5 (insulin like growth factor binding protein 5)
- HOXA10 (homeobox A10)
- HSPA2 (heat shock protein family A (Hsp70) member 2)
- ADCY2 (adenylate cyclase 2)
- HMGCS1 (3-hydroxy-3-methylglutaryl-CoA synthase 1)
- DACT1 (dishevelled binding antagonist of beta catenin 1)
- PDIA6 (protein disulfide isomerase family A member 6)
- CDH11 (cadherin 11)
- MLLT11 (MLLT11 transcription factor 7 cofactor)
- CRELD2 (CRELD disulfide isomerase 2)
- AQP1 (aquaporin 1 (Colton blood group))
- NUPR1 (nuclear protein 1, transcriptional regulator)
- NLGN4X (neuroligin 4 X-linked)
- COL5A1 (collagen type V alpha 1 chain)
- ATP1B1 (ATPase Na+/K+ transporting subunit beta 1)
- NTRK2 (neurotrophic receptor tyrosine kinase 2)
- PTPRD (protein tyrosine phosphatase receptor type D)
- CCL2 (C-C motif chemokine ligand 2)
- SERPINF1 (serpin family F member 1)
- PLPP3 (phospholipid phosphatase 3)
- MAOA (monoamine oxidase A)
- CCNF (cyclin F)
- TOP2A (DNA topoisomerase II alpha)
- GPNMB (glycoprotein nmb)
- ACTB (actin beta)
- UBE2A (ubiquitin conjugating enzyme E2 A)
- SEMA3C (semaphorin 3C)
- GATM (glycine amidinotransferase)
- PTCH1 (patched 1)
- IFITM1 (interferon induced transmembrane protein 1)
- PTGIS (prostaglandin I2 synthase)
- GOLM1 (golgi membrane protein 1)
- CFB (complement factor B)
- KDM5D (lysine demethylase 5D)
- MGP (matrix Gla protein)
- ITGBL1 (integrin subunit beta like 1)
- KLF2 (KLF transcription factor 2)
- PLA2G2A (phospholipase A2 group IIA)
- ADAM12 (ADAM metallopeptidase domain 12)
- TWIST1 (twist family bHLH transcription factor 1)
- SERPINA1 (serpin family A member 1)
- EFEMP1 (EGF-like fibulin extracellular matrix protein 1)
- NUP62 (nucleoporin 62)
- RPS4Y1 (ribosomal protein S4 Y-linked 1)
- TNFAIP3 (TNF alpha induced protein 3)
- AK4 (adenylate kinase 4)
- C1R (complement C1r)
- ENPP2 (ectonucleotide pyrophosphatase/phosphodiesterase 2)
- CPE (carboxypeptidase E)
- HBB (hemoglobin subunit beta)
- CYP1B1 (cytochrome P450 family 1 subfamily B member 1)
- DEPP1 (DEPP autophagy regulator 1)
- NEAT1 (nuclear paraspeckle assembly transcript 1)
